# GSE130715 2 V 0 BUDESONIDE HUMAN

Organism: Homo sapiens
Source: Enrichr library RummaGEO DrugPerturbations 2025
Set type: genes differentially expressed after treatment with a drug or compound
Resource: https://rummageo.com/

Up-regulated or higher (31):
- ANXA1 (annexin A1)
- TTC19 (tetratricopeptide repeat domain 19)
- CDK6 (cyclin dependent kinase 6)
- COPZ1 (coat protein complex I subunit zeta 1)
- PPP6R3 (protein phosphatase 6 regulatory subunit 3)
- EZH1 (enhancer of zeste 1 polycomb repressive complex 2 subunit)
- EHD1 (EH domain containing 1)
- SNRK (SNF related kinase)
- FOXD1 (forkhead box D1)
- SLK (STE20 like kinase)
- ANKHD1 (ankyrin repeat and KH domain containing 1)
- SPOPL (speckle type BTB/POZ protein like)
- SERPINB10 (serpin family B member 10)
- WDR41 (WD repeat domain 41)
- CAVIN1 (caveolae associated protein 1)
- STRN (striatin)
- FLOT1 (flotillin 1)
- KCNS3 (potassium voltage-gated channel modifier subfamily S member 3)
- RNF141 (ring finger protein 141)
- HIPK3 (homeodomain interacting protein kinase 3)
- KLF2 (KLF transcription factor 2)
- OTUD6B (OTU deubiquitinase 6B)
- DYRK3 (dual specificity tyrosine phosphorylation regulated kinase 3)
- SLC41A3 (solute carrier family 41 member 3)
- WDFY1 (WD repeat and FYVE domain containing 1)
- KCTD21 (potassium channel tetramerization domain containing 21)
- REXO2 (RNA exonuclease 2)
- STPG1 (sperm tail PG-rich repeat containing 1)
- FCHO2 (FCH and mu domain containing endocytic adaptor 2)
- OTUD4 (OTU deubiquitinase 4)
- WBP4 (WW domain binding protein 4)

Down-regulated or lower (54):
- AASDHPPT (aminoadipate-semialdehyde dehydrogenase-phosphopantetheinyl transferase)
- ABITRAM (actin binding transcription modulator)
- ADGRL1 (adhesion G protein-coupled receptor L1)
- ALDH18A1 (aldehyde dehydrogenase 18 family member A1)
- ARL2BP (ARF like GTPase 2 binding protein)
- ARMCX2 (armadillo repeat containing X-linked 2)
- BABAM1 (BRISC and BRCA1 A complex member 1)
- CCNY (cyclin Y)
- CDC42SE2 (CDC42 small effector 2)
- CDK2AP1 (cyclin dependent kinase 2 associated protein 1)
- CEND1 (cell cycle exit and neuronal differentiation 1)
- CISD2 (CDGSH iron sulfur domain 2)
- CLINT1 (clathrin interactor 1)
- COPB2 (coat protein complex I subunit beta 2)
- CSRP1 (cysteine and glycine rich protein 1)
- DCAF12 (DDB1 and CUL4 associated factor 12)
- DCAF7 (DDB1 and CUL4 associated factor 7)
- DESI2 (desumoylating isopeptidase 2)
- DRP2 (dystrophin related protein 2)
- EXTL2 (exostosin like glycosyltransferase 2)
- FAM149B1 (family with sequence similarity 149 member B1)
- FAM222B (family with sequence similarity 222 member B)
- FBXO21 (F-box protein 21)
- FUNDC2 (FUN14 domain containing 2)
- GNAS (GNAS complex locus)
- GNPDA2 (glucosamine-6-phosphate deaminase 2)
- GNPTAB (N-acetylglucosamine-1-phosphate transferase subunits alpha and beta)
- GOSR2 (golgi SNAP receptor complex member 2)
- HIF1AN (hypoxia inducible factor 1 subunit alpha inhibitor)
- HSBP1 (heat shock factor binding protein 1)
- LMBR1L (limb development membrane protein 1 like)
- MAGED1 (MAGE family member D1)
- MAGED4 (MAGE family member D4)
- MANBAL (mannosidase beta like)
- MAP2K4 (mitogen-activated protein kinase kinase 4)
- MBOAT2 (membrane bound glycerophospholipid O-acyltransferase 2)
- MIURF (mitochondrial elongation factor 1 upstream open reading frame)
- MYPOP (Myb related transcription factor, partner of profilin)
- NDRG4 (NDRG family member 4)
- NPLOC4 (NPL4 homolog, ubiquitin recognition factor)
- PIANP (PILR alpha associated neural protein)
- PLPPR2 (phospholipid phosphatase related 2)
- PRKCE (protein kinase C epsilon)
- PRMT6 (protein arginine methyltransferase 6)
- PRUNE1 (prune exopolyphosphatase 1)
- SEMA3A (semaphorin 3A)
- SH3GLB1 (SH3 domain containing GRB2 like, endophilin B1)
- TIMM10B (translocase of inner mitochondrial membrane 10B)
- TMEM9 (transmembrane protein 9)
- TRIM46 (tripartite motif containing 46)
- TXNDC5 (thioredoxin domain containing 5)
- UBE2V1 (ubiquitin conjugating enzyme E2 V1)
- YKT6 (YKT6 vesicular SNARE protein)
- ZDHHC13 (zDHHC palmitoyltransferase 13)

Study: GSE130715
